Organism: Homo sapiens
Source: Harmonizome dataset CM4AI KOLF21J CRISPRi Gene Perturbation Atlas
Set type: gene perturbation
Association: gene-gene perturbation associations by differential expression of gene A following perturbation of gene B
Measurement: gene expression by RNA-seq

Increased expression (245):
TRIM60, CD7, DNAJC5B, VTN, AKR7L, SERPINA11, ENTHD1, KLRK1, TMEM176A, CRB1, HGD, TBX15, ELF4, NTRK1, CCDC13, DMP1, PTPRB, SCRG1, COX7A1, OR2A1, PRB1, RAET1E, MAP3K6, OVGP1, NTRK2,
OSR2, UCP1, KCNJ8, KCNIP3, OR51L1, RLN3, NEUROG2, TCP11, DLL4, GMNC, TAS2R13, PRDM13, BMP5, OR4D9, LRRC10B, PROZ, SLC30A2, OPRL1, MFAP5, MID2, LYNX1, CA1, SLC39A4, BIRC3, HAS1,
FSCN2, GMFG, CYP27B1, TEX53, SMIM41, GET1, GBP4, C2orf72, CD300LF, MGAT4D, RHCE, PDF, COL3A1, PAPOLB, XKRX, PYDC5, CBLIF, FAM237A, ADAMTSL4-AS2, LIPT2-AS1, SMIM45, H4C14, GLYATL1B, GARIN1A, TAFA3,
CPLANE2, CABCOCO1, MSANTD5, ZNF441, OR52E5, IMPG1, NPFF, PIWIL1, KCNT1, MIA, OR2A12, CXCL16, MSX1, TMEM233, C3orf80, THPO, CYP2F1, S100G, CLDN22, GATA1, GATA4, TRPA1, CSAG2, TMEM119, PLEK2,
FGFBP1, IL7R, SAMD15, PTH, C9, ERVFRD-1, TCAP, NUTM2D, MC5R, AZIN2, MAPK15, AMH, PRSS57, CFP, SCGB1A1, ANKRD55, PSORS1C2, SMIM17, TMPRSS12, SLC34A1, PGR, SOSTDC1, VCAM1, EBF2, AGAP2,
ACTR3C, TG, PRR35, COL6A5, IL1A, TNR, COX7B2, PRSS2, BAHCC1, CRYBB3, CPA3, HSD17B13, GPR12, CDC20B, IL17REL, TMEM132D, SCAF11, SAMD7, ZNF596, GRIN1, ZNF703, FBXO47, CTAGE9, A1CF, LUZP4,
GPRC6A, ABI3, PRSS21, SMCO3, FAM81B, RBP4, PLA2G2C, RIPK3, CD22, RNASE6, DNAH2, OR6J1, AIPL1, LDHC, LOC105378220, GCNT3, PLA2G5, LVRN, C10orf105, FAM151A, SPAG6, RASA4, ISLR2, SLX1A, MYH7B,
SHBG, ANXA8, MOBP, ADRA1B, SERPINC1, CAPSL, ESPNL, LPA, FAIM2, NRGN, DBH, VPREB3, MED28, PPP1R15B, MEGF10, HABP4, CNNM4, ZFYVE16, SLC3A1, USP44, PPP1R3F, TBC1D10B, CAPRIN1, CAPZB, SFPQ,
KCND2, INHBC, SLC17A7, STX2, RGS14, GLIPR1L1, MYORG, ARHGEF10, ZNF395, SRRM3, SEL1L, CFAP43, SPAST, ARHGDIB, DAAM2, KLHL18, TYW3, GRK4, AZI2, HRK, FILIP1, HLA-C, MBIP, MRFAP1L1, TOR4A,
DCTD, PDCD4, RLIG1, SNRNP48, CA12, SLIRP, SCGB3A2, SOBP, GGA1, PIGF, LTBP3, UBE2K, ODAD4, ST8SIA2, PAK3, CLMP, CAB39L, PRCC, ZNF266, SRSF6

Decreased expression (112):
- CARD14 (caspase recruitment domain family member 14)
- POLR2J2 (RNA polymerase II subunit J2)
- PRDM1 (PR/SET domain 1)
- ANK1 (ankyrin 1)
- EMCN (endomucin)
- PCDHGA12 (protocadherin gamma subfamily A, 12)
- CCR6 (C-C motif chemokine receptor 6)
- DDX51 (DEAD-box helicase 51)
- ULBP3 (UL16 binding protein 3)
- VWC2 (von Willebrand factor C domain containing 2)
- ECM1 (extracellular matrix protein 1)
- COX6B2 (cytochrome c oxidase subunit 6B2)
- STOML1 (stomatin like 1)
- YY2 (YY2 transcription factor)
- MYBPHL (myosin binding protein H like)
- INHBA (inhibin subunit beta A)
- APLN (apelin)
- NME5 (NME/NM23 family member 5)
- GABRA2 (gamma-aminobutyric acid type A receptor subunit alpha2)
- C11orf86 (chromosome 11 open reading frame 86)
- KLHL34 (kelch like family member 34)
- DRP2 (dystrophin related protein 2)
- SLCO1B1 (solute carrier organic anion transporter family member 1B1)
- CELA1 (chymotrypsin like elastase 1)
- LRRC36 (leucine rich repeat containing 36)
- SEMG1 (semenogelin 1)
- CHRFAM7A (CHRNA7 (exons 5-10) and FAM7A (exons A-E) fusion)
- XK (X-linked Kx blood group antigen, Kell and VPS13A binding protein)
- TTLL13 (tubulin tyrosine ligase like 13)
- CCHCR1 (coiled-coil alpha-helical rod protein 1)
- GADD45B (growth arrest and DNA damage inducible beta)
- ATP5MGL (ATP synthase membrane subunit g like)
- REXO5 (RNA exonuclease 5)
- TENT5C (terminal nucleotidyltransferase 5C)
- DNAI3 (dynein axonemal intermediate chain 3)
- CD27 (CD27 molecule)
- ZNF658 (zinc finger protein 658)
- ADAP2 (ArfGAP with dual PH domains 2)
- CFAP299 (cilia and flagella associated protein 299)
- SAXO4 (stabilizer of axonemal microtubules 4)
- SLC7A14 (solute carrier family 7 member 14)
- ZNF688 (zinc finger protein 688)
- MEIS2 (Meis homeobox 2)
- TIGD6 (tigger transposable element derived 6)
- ZFP3 (ZFP3 zinc finger protein)
- IL6 (interleukin 6)
- HLA-DRA (major histocompatibility complex, class II, DR alpha)
- BMP4 (bone morphogenetic protein 4)
- PSMD7 (proteasome 26S subunit, non-ATPase 7)
- DNAJC30 (DnaJ heat shock protein family (Hsp40) member C30)
- ZNF580 (zinc finger protein 580)
- PLAGL1 (PLAG1 like zinc finger 1)
- OR52A1 (olfactory receptor family 52 subfamily A member 1)
- PDGFRA (platelet derived growth factor receptor alpha)
- RAI1 (retinoic acid induced 1)
- RAB3IL1 (RAB3A interacting protein like 1)
- KBTBD12 (kelch repeat and BTB domain containing 12)
- ATP12A (ATPase H+/K+ transporting non-gastric alpha2 subunit)
- SYNJ1 (synaptojanin 1)
- OSBPL7 (oxysterol binding protein like 7)
- SIN3A (SIN3 transcription regulator family member A)
- MORN4 (MORN repeat containing 4)
- TBXAS1 (thromboxane A synthase 1)
- EFNA5 (ephrin A5)
- COLGALT1 (collagen beta(1-O)galactosyltransferase 1)
- PIK3CD (phosphatidylinositol-4,5-bisphosphate 3-kinase catalytic subunit delta)
- DBNDD1 (dysbindin domain containing 1)
- FHOD1 (formin homology 2 domain containing 1)
- KHDRBS3 (KH RNA binding domain containing, signal transduction associated 3)
- RABEP1 (rabaptin, RAB GTPase binding effector protein 1)
- SERPINI2 (serpin family I member 2)
- HLCS (holocarboxylase synthetase)
- ANKRD10 (ankyrin repeat domain 10)
- GRAMD4 (GRAM domain containing 4)
- ETV1 (ETS variant transcription factor 1)
- PPIL6 (peptidylprolyl isomerase like 6)
- RNF149 (ring finger protein 149)
- WDR3 (WD repeat domain 3)
- RIN2 (Ras and Rab interactor 2)
- ZFYVE19 (zinc finger FYVE-type containing 19)
- DDX3X (DEAD-box helicase 3 X-linked)
- TSPYL1 (TSPY like 1)
- ANKRD26 (ankyrin repeat domain 26)
- MAP9 (microtubule associated protein 9)
- C5orf63 (chromosome 5 open reading frame 63)
- GABRR2 (gamma-aminobutyric acid type A receptor subunit rho2)
- PCDHGA5 (protocadherin gamma subfamily A, 5)
- SMIM24 (small integral membrane protein 24)
- WASHC3 (WASH complex subunit 3)
- TPT1 (tumor protein, translationally-controlled 1)
- KLHL9 (kelch like family member 9)
- ARAP2 (ArfGAP with RhoGAP domain, ankyrin repeat and PH domain 2)
- PITPNM3 (PITPNM family member 3)
- LXN (latexin)
- GUCY1A2 (guanylate cyclase 1 soluble subunit alpha 2)
- ADAMTSL1 (ADAMTS like 1)
- CLN6 (CLN6 transmembrane ER protein)
- ANO6 (anoctamin 6)
- OCLN (occludin)
- CMBL (carboxymethylenebutenolidase homolog)
- DCTN4 (dynactin subunit 4)
- MKX (mohawk homeobox)
- VSTM4 (V-set and transmembrane domain containing 4)
- ARFIP2 (ARF interacting protein 2)
- PDSS2 (decaprenyl diphosphate synthase subunit 2)
- TK1 (thymidine kinase 1)
- KIF9 (kinesin family member 9)
- NRBF2 (nuclear receptor binding factor 2)
- INTS10 (integrator complex subunit 10)
- SDHD (succinate dehydrogenase complex subunit D)
- PDK1 (pyruvate dehydrogenase kinase 1)
- UPF2 (UPF2 regulator of nonsense mediated mRNA decay)

Set: NEURL4
neuralized E3 ubiquitin protein ligase 4. The protein encoded by this gene is predicted and it includes two isoforms resulting from two alternatively spliced transcript variants. [provided by RefSeq, Jul 2008] (NCBI Entrez Gene Database, 84461)
